CPC001 HA1E 6H-z-leu3-vs-10.0
Homo sapiens, Enrichr library LINCS L1000 Chem Pert

Set type: genes differentially expressed after treatment with a drug or compound
Resource: https://clue.io/

Up-regulated or higher (75):
AASS, ACAN, ADAMTS7, ADCYAP1, ADH5, AGL, ALDH3A1, AMT, AMZ2, AOX1, AP2S1, AQP1, ARHGAP12, ARHGAP25, ASPN, ASRGL1, AURKA, BRD3OS, BSPRY, C11orf71, C2CD5, C5, CALU, CARMIL1, CCDC25,
CCDC59, CCL25, CCR9, CEP104, CFH, CHMP4A, CHRNA9, CMAS, CNOT6, CTBP2, CTF1, DICER1, DPM2, DTL, DTNA, EDEM3, EIF1AX, EPHA3, FNBP1, FOXC2, FOXRED2, HAVCR1, HNF4G, HSP90B1, HSPH1,
IGHM, IKZF1, IL16, KIF5C, KLHL26, LRRC15, MARS1, MELK, MVB12B, NR3C1, NREP, OGT, PHGDH, PKP3, PRCP, PTK2B, SOX4, TAF4, TBC1D1, TRIM13, TSKU, UBE2C, UBQLN2, VWA7, ZNF586

Down-regulated or lower (79):
ABCC6, ACRV1, ADGRA2, ADGRF5, ADO, AICDA, AKT1, AKTIP, ANGEL2, ANKRD49, APC2, APRT, ARID5B, ASGR1, ASS1, ATF4, ATOX1, AUP1, B4GALT7, BBLN, BBS4, CCDC33, CDC45, CDK10, CDKN2D,
CELSR3, CHL1, CNOT4, COLGALT2, COMT, COPB2, COX7C, CPA2, CPNE6, CRYZ, CYLD, CYP2A7, DNASE2, EIF4EBP1, ELAVL1, EPB41L1, EYA2, FAT1, GALNT1, GART, HDLBP, HSD17B12, HSP90AA1, ID4, ISL1,
ITCH, ITIH4, LHX2, LRRC41, NR1H2, NUP133, OXA1L, PLSCR1, PPIA, PSMB10, RAB4A, RFX5, SNHG20, TALDO1, TANC2, TOR1A, TRMT5, TUBB6, TWF2, XBP1, ZNF783, ZNF787, ZNF79, ZNF862, ZNHIT2,
ZNHIT3, ZNHIT6, ZSCAN12, ZSCAN2
